Organism: Homo sapiens
Source: Enrichr library Kinase Perturbations from GEO
Set type: genes differentially expressed after knockdown, knockout, mutation or overexpression of the named gene
Resource: http://www.ncbi.nlm.nih.gov/geo/

Up-regulated or higher (300):
POLA2, TKFC, RCOR1, ZNRF2, INS, RPS6KA1, SPOP, ABCA1, WDR19, HSCB, LATS2, BCKDHB, PJA2, FUT8, PMCH, NACC2, CD99L2, ATF4, ATG4C, SP1, MGAT4B, USP47, SPG11, MTHFD2, ARID2,
GLT8D1, SPOCK1, ASRGL1, NEIL3, ERI1, SMARCA2, ACAP1, OGA, PLCG1, ODAD1, DNAI4, PPOX, QTMAN, XPO1, ARHGAP23, FOXO4, SOAT2, KLHL22, ETFA, JAK2, TMEM256, ASNS, SLC25A39, AP3S1, HES7,
TTC39C, CPSF3, WDR45, EPRS1, GRK3, RNF208, C9orf85, NRIP1, WDR13, IGFBP6, SCPEP1, CLCN1, PRPS1, WIPF1, DONSON, KIAA0319L, VIM, CRBN, SPIDR, DHRS7, STMN1, BICDL1, IL20, NXPH4, TMT1A,
MYL12A, TYMS, IRAK1, PI4K2B, GPR19, ATF2, ALS2CL, HLA-G, KNSTRN, ING4, PI16, OXNAD1, FAM76A, CYRIB, TK1, CCSAP, JADE2, XTBD1, ASAH1, SLC39A5, HELB, SCRN3, SAAL1, ARHGAP26, SLC18A2,
CENPP, TAPBP, RP9, PDE6D, TNRC6B, GDI2, TMEM35B, IL6, MST1R, VAV2, RASSF2, UFSP2, DYM, STXBP5, CDK19, ODF2, KIF2A, HDDC3, RELL1, ZMYM3, NCAPD2, MLXIPL, CCDC117, VPS13A, GLRX2,
CARS1, CEP57L1, EXT2, THRA, OLA1, BCL10, KATNBL1, E2F8, DEGS2, PLIN3, PSIP1, VAMP4, PPM1L, CCDC47, SLC26A4, ADH5, CKS1B, CEP192, FAAP20, FIGNL1, SEL1L3, MAD2L1, TMEM151A, KIF22, KIF20B,
PC, CFL2, FANCL, TPP1, TET2, RPL17, ARHGAP9, HPF1, ARL14EP, NCAPH, STXBP2, MCM10, AMPD2, TNNI3, NOP53, NUSAP1, ARHGAP4, IQGAP3, DPYSL2, LGR4, CEPT1, KMT2E, CARNMT1, SOHLH1, TCAP,
WASHC5, GSTCD, MAP3K14, PRRG3, CKS2, DCLRE1C, MFAP1, FOXA1, MRPL30, DTX3, PIH1D1, ASTL, RSPRY1, PIK3CD, RBL1, GRAMD4, IP6K1, LBR, CCNB2, GLOD4, DBF4, ASPH, PDPR, DCPS, LAMTOR2,
RPE, EFNA3, IGSF8, KIF2C, KLHL5, TMEM230, INSR, PNISR, DBH, MBNL3, CHD2, ACADL, RNF130, YEATS2, ARSA, SELENBP1, LONP2, RACGAP1, UBR2, RTN3, GALK1, GPT2, COG7, TGIF1, DUT,
SIPA1L1, TBPL1, NUB1, PSAT1, PSMC2, HAUS4, ZNF395, CLDN7, SLC17A5, TNFAIP2, NUDT16, PDE4DIP, ITM2B, CDCA3, CRP, ERO1A, UQCRQ, MOV10L1, UTS2, BECN1, EGR1, USF2, MSH6, KNTC1, KRT71,
ACBD4, BTBD8, SPHK2, PANK1, RAMP1, KIF18B, DCAF1, RNF13, CCDC28A, MCU, USP9X, SERHL2, TANK, NFIC, DPM2, ATAD2B, METRN, SELPLG, EIF2B2, DENND11, ELP3, DGKG, GNG11, HCN3, PLA2G15,
COQ2, NCAPD3, CKAP5, ZBTB4, TOPBP1, RASAL3, NLGN2, MMS22L, CCNDBP1, LAMP2, PCCA, ANGPTL6, OSBPL8, RNF148, MBP, TOP2A, SRD5A2, HNRNPL, ARL10, BRD3, ATP1A2, DTWD1, NXPE3, CENPA, RELB

Down-regulated or lower (300):
ABAT, ABRACL, ADAT3, ADGRA3, ADO, AIFM2, AK2, ALS2, AMIGO2, AMPH, ANKRD13A, ANKRD26, AP5M1, APPBP2, ARHGEF7, ARL8B, ATG5, ATP1A1, ATP2B1, ATP6V1E1, ATP8B2, BAG1, BBOX1, BBS12, BCL2L1,
BCL9L, BDKRB1, BRWD1, BTBD3, C18ORF21, CALHM6, CALU, CAPZA2, CAV3, CCDC6, CCDC86, CCN2, CD3D, CDC42SE1, CDR2, CDV3, CETN1, CHSY1, CLDN10, COX17, CRELD2, CRTAP, CSTF2T, CTNNBIP1, CTNND1,
CTSB, CTTN, CYBC1, CYP11A1, CYP1B1, DCLRE1B, DDC, DDX31, DDX39A, DDX52, DHX9, DIAPH1, DNAJC11, DOK2, DPH1, DTX2, E2F6, EAF2, EI24, EIF1AX, EIF1AY, EMC1, EMILIN2, ENTREP3, EPC1,
EPHA5, EPPIN-WFDC6, ERGIC1, ESCO1, EVC2, EXOSC10, F11R, F2RL2, F2RL3, FAABTP, FAM110C, FAM53C, FAR1, FBN1, FBXL21P, FCSK, FLNA, FURIN, GALNT4, GARIN2, GATAD2A, GLB1L2, GOLGA7, GPATCH4, GRB10,
GREB1L, HEATR3, HEXIM1, HNRNPAB, HNRNPC, HS3ST1, HSF2BP, HSP90AA1, HSP90B1, HYCC2, IFT20, IFT70A, IL1RAP, INO80E, INTS13, IPMK, ISCA1, ITGA10, ITPRIPL2, ITSN2, KCNH1, KCNN4, KCTD3, KCTD9, KHDRBS1,
KIAA1191, KIF1B, KLHL12, KLHL21, KPNA3, KRR1, LAPTM5, LATS1, LDAH, LGMN, LRRC47, LTV1, LY9, LYSMD3, MAN1A1, MAN1A2, MAP2K3, MAP2K6, MAST4, MCAM, MCL1, MDN1, MED13L, MED26, MID1IP1,
MIEN1, MIGA1, MLLT11, MLPH, MMAA, MORF4L2, MRFAP1, MRPL9, MRPS31, MRTO4, MSRA, MYDGF, MYH2, MYL12B, MYORG, NAP1L1, NAT10, NCBP2, NDUFB4, NEU2, NFYC, NIF3L1, NIFK, NIP7, NOL4,
NOL8, NSUN2, NTN1, NUCLEOLIN, NUS1, OR51E1, P4HTM, PALD1, PDCD10, PELO, PHAF1, PITHD1, PLEC, POLE3, POLR2E, POLR3B, POP5, POU4F1, PPA1, PPCS, PPP2R1B, PPP5C, PRPF38B, PRRC2A, PSMD7,
PTH2R, PTPRU, QRFPR, QTRT2, R3HCC1L, RAB11B, RAB31, RALGAPA1, RBM4B, RC3H1, RCAN2, RCBTB2, RDH13, REPS2, RFK, RNF14, RNF180, RNF222, RPL7L1, RPS24, RPS6, RPS6KA6, RPTOR, RPUSD2, RRAGA,
RRAS2, RRP12, S100A6, SCAF4, SDAD1, SEC63, SECTM1, SELENOT, SELP, SEMA4A, SEMA4B, SENP2, SFPQ, SLC16A1, SLC2A10, SLC31A2, SLC35E2B, SLC39A9, SLC51A, SLC5A6, SLC6A20, SMARCA5, SMC6, SNU13, SOCS3,
SPINK8, SPP2, SPRED1, SRFBP1, SSPOP, SYT16, TAF13, TAF5L, TIMM8A, TMEM167A, TMEM167B, TMEM170B, TMTC3, TRAK2, TRAPPC13, TREML1, TRIL, TRIO, TRIP11, TRMT10C, TSC22D1, TSPAN4, TSR2, TXNRD1, UBE2D3,
UBE2V2, UBE2Z, UBTF, UBXN8, UTP15, UTP18, UTP6, VCL, VGLL2, VPS4A, VWC2L, WRNIP1, XK, YJU2, YTHDF2, ZCRB1, ZNF423, ZNF560, ZNF597, ZNF672, ZNHIT6, ZRSR2, ZSCAN12, ZSWIM6, ZSWIM7

Set: JAK1_druginhibition_166_GSE38335
Study: GSE38335
